# dilazep-4688

Organism: Homo sapiens
Source: Harmonizome dataset CMAP Signatures of Differentially Expressed Genes for Small Molecules
Set type: small molecule perturbation
Association: gene-small molecule associations by differential expression of gene following small molecule perturbation
Measurement: gene expression by microarray

Increased expression (99):
- HEXIM1 (HEXIM P-TEFb complex subunit 1)
- TCF3 (transcription factor 3)
- ATF6B (activating transcription factor 6 beta)
- SAMD4A (sterile alpha motif domain containing 4A)
- CNOT4 (CCR4-NOT transcription complex subunit 4)
- C1orf54 (chromosome 1 open reading frame 54)
- ING4 (inhibitor of growth family member 4)
- H2BC4 (H2B clustered histone 4)
- LPIN1 (lipin 1)
- PAWR (pro-apoptotic WT1 regulator)
- KRAS (KRas proto-oncogene, GTPase)
- CTSK (cathepsin K)
- CLSTN2 (calsyntenin 2)
- IL1RAP (interleukin 1 receptor accessory protein)
- CCDC186 (coiled-coil domain containing 186)
- AGFG1 (ArfGAP with FG repeats 1)
- ADARB1 (adenosine deaminase RNA specific B1)
- NXN (nucleoredoxin)
- SLC48A1 (solute carrier family 48 member 1)
- SAMSN1 (SAM domain, SH3 domain and nuclear localization signals 1)
- PLCE1 (phospholipase C epsilon 1)
- HOXB2 (homeobox B2)
- YIF1B (Yip1 interacting factor homolog B, membrane trafficking protein)
- RSRP1 (arginine and serine rich protein 1)
- SIRT4 (sirtuin 4)
- DNAJA4 (DnaJ heat shock protein family (Hsp40) member A4)
- NUP88 (nucleoporin 88)
- MCAM (melanoma cell adhesion molecule)
- APOLD1 (apolipoprotein L domain containing 1)
- TUFT1 (tuftelin 1)
- ADGRG2 (adhesion G protein-coupled receptor G2)
- KLF2 (KLF transcription factor 2)
- YIPF4 (Yip1 domain family member 4)
- SLC45A2 (solute carrier family 45 member 2)
- PER1 (period circadian regulator 1)
- CEP112 (centrosomal protein 112)
- CDC25C (cell division cycle 25C)
- KHDRBS3 (KH RNA binding domain containing, signal transduction associated 3)
- IGFBP5 (insulin like growth factor binding protein 5)
- SNED1 (sushi, nidogen and EGF like domains 1)
- PCLO (piccolo presynaptic cytomatrix protein)
- FBXO21 (F-box protein 21)
- IRF7 (interferon regulatory factor 7)
- USP46 (ubiquitin specific peptidase 46)
- AFF1 (ALF transcription elongation factor 1)
- UBOX5 (U-box domain containing 5)
- ARL2BP (ARF like GTPase 2 binding protein)
- H2AC6 (H2A clustered histone 6)
- ZCCHC24 (zinc finger CCHC-type containing 24)
- H2BC8 (H2B clustered histone 8)
- PPP2R3A (protein phosphatase 2 regulatory subunit B''alpha)
- SCNN1A (sodium channel epithelial 1 subunit alpha)
- MVD (mevalonate diphosphate decarboxylase)
- NPR1 (natriuretic peptide receptor 1)
- CCNG2 (cyclin G2)
- GLS (glutaminase)
- NPFF (neuropeptide FF-amide peptide precursor)
- PMS2P3 (PMS1 homolog 2, mismatch repair system component pseudogene 3)
- HBEGF (heparin binding EGF like growth factor)
- PLCB1 (phospholipase C beta 1)
- NR4A2 (nuclear receptor subfamily 4 group A member 2)
- LIG3 (DNA ligase 3)
- SLC25A23 (solute carrier family 25 member 23)
- DIXDC1 (DIX domain containing 1)
- AMPH (amphiphysin)
- H2AC11 (H2A clustered histone 11)
- RCBTB2 (RCC1 and BTB domain containing protein 2)
- SLC30A3 (solute carrier family 30 member 3)
- SCAPER (S-phase cyclin A associated protein in the ER)
- NDST2 (N-deacetylase and N-sulfotransferase 2)
- H2BC21 (H2B clustered histone 21)
- HGD (homogentisate 1,2-dioxygenase)
- TRIM36 (tripartite motif containing 36)
- SLC3A1 (solute carrier family 3 member 1)
- SMARCD3 (SWI/SNF related BAF chromatin remodeling complex subunit D3)
- PTH1R (parathyroid hormone 1 receptor)
- PBXIP1 (PBX homeobox interacting protein 1)
- SERPINI1 (serpin family I member 1)
- PDE4DIP (phosphodiesterase 4D interacting protein)
- SMIM7 (small integral membrane protein 7)
- PRDM2 (PR/SET domain 2)
- TCP11L1 (t-complex 11 like 1)
- NBL1 (NBL1, DAN family BMP antagonist)
- PHC3 (polyhomeotic homolog 3)
- KCNE2 (potassium voltage-gated channel subfamily E regulatory subunit 2)
- EFNA1 (ephrin A1)
- PPP2R1B (protein phosphatase 2 scaffold subunit Abeta)
- SERHL2 (serine hydrolase like 2)
- INSIG1 (insulin induced gene 1)
- MAPRE2 (microtubule associated protein RP/EB family member 2)
- H3C10 (H3 clustered histone 10)
- N4BP2L2 (NEDD4 binding protein 2 like 2)
- NDUFAF5 (NADH:ubiquinone oxidoreductase complex assembly factor 5)
- GAS7 (growth arrest specific 7)
- NR3C1 (nuclear receptor subfamily 3 group C member 1)
- KLHL24 (kelch like family member 24)
- FRMD1 (FERM domain containing 1)
- CACNA2D2 (calcium voltage-gated channel auxiliary subunit alpha2delta 2)
- LMO2 (LIM domain only 2)

Decreased expression (99):
- ACKR3 (atypical chemokine receptor 3)
- ADGRE5 (adhesion G protein-coupled receptor E5)
- ALPK1 (alpha kinase 1)
- AOPEP (aminopeptidase O (putative))
- ARC (activity regulated cytoskeleton associated protein)
- ARHGAP4 (Rho GTPase activating protein 4)
- ARTN (artemin)
- ATP8B2 (ATPase phospholipid transporting 8B2)
- CBFA2T3 (CBFA2/RUNX1 partner transcriptional co-repressor 3)
- CD79B (CD79b molecule)
- CIDEB (cell death inducing DFFA like effector b)
- CNR2 (cannabinoid receptor 2)
- CXCL12 (C-X-C motif chemokine ligand 12)
- CYP26A1 (cytochrome P450 family 26 subfamily A member 1)
- DCAF13 (DDB1 and CUL4 associated factor 13)
- DNAJC17 (DnaJ heat shock protein family (Hsp40) member C17)
- DOC2A (double C2 domain alpha)
- DSCAM (DS cell adhesion molecule)
- DTX2 (deltex E3 ubiquitin ligase 2)
- EGR3 (early growth response 3)
- EXD3 (exonuclease 3'-5' domain containing 3)
- FAAP24 (FA core complex associated protein 24)
- FAM30A (family with sequence similarity 30 member A)
- FJX1 (four-jointed box kinase 1)
- FKBP5 (FKBP prolyl isomerase 5)
- FOXC1 (forkhead box C1)
- GALK1 (galactokinase 1)
- GATA4 (GATA binding protein 4)
- GINS4 (GINS complex subunit 4)
- GJA1 (gap junction protein alpha 1)
- GTF2A1 (general transcription factor IIA subunit 1)
- GUSBP3 (GUSB pseudogene 3)
- HIRA (histone cell cycle regulator)
- HIVEP3 (HIVEP zinc finger 3)
- HOXC8 (homeobox C8)
- IER3 (immediate early response 3)
- IGFBP4 (insulin like growth factor binding protein 4)
- IGSF1 (immunoglobulin superfamily member 1)
- IRX4 (iroquois homeobox 4)
- JMJD4 (jumonji domain containing 4)
- KDM8 (lysine demethylase 8 (putative))
- KLF13 (KLF transcription factor 13)
- KLHL21 (kelch like family member 21)
- KRT31 (keratin 31)
- LRFN4 (leucine rich repeat and fibronectin type III domain containing 4)
- LSM14B (LSM family member 14B)
- LY6G5C (lymphocyte antigen 6 family member G5C)
- METTL2B (methyltransferase 2B, tRNA N3-cytidine)
- MPPED2 (metallophosphoesterase domain containing 2)
- MVP (major vault protein)
- MYC (MYC proto-oncogene, bHLH transcription factor)
- MYLK (myosin light chain kinase)
- NCS1 (neuronal calcium sensor 1)
- NDRG4 (NDRG family member 4)
- NEUROD1 (neuronal differentiation 1)
- NFE2L3 (NFE2 like bZIP transcription factor 3)
- NHERF2 (NHERF family PDZ scaffold protein 2)
- NPY1R (neuropeptide Y receptor Y1)
- PARP12 (poly(ADP-ribose) polymerase family member 12)
- PLEKHO1 (pleckstrin homology domain containing O1)
- PMEL (premelanosome protein)
- POLH (DNA polymerase eta)
- PPP4R3B (protein phosphatase 4 regulatory subunit 3B)
- PSTPIP2 (proline-serine-threonine phosphatase interacting protein 2)
- PTPRE (protein tyrosine phosphatase receptor type E)
- PYCR3 (pyrroline-5-carboxylate reductase 3)
- RAB3IL1 (RAB3A interacting protein like 1)
- RAPGEFL1 (Rap guanine nucleotide exchange factor like 1)
- RASGRP1 (RAS guanyl releasing protein 1)
- RBM41 (RNA binding motif protein 41)
- RHOBTB1 (Rho related BTB domain containing 1)
- RHPN1-AS1 (RHPN1 antisense RNA 1)
- RNF126P1 (ring finger protein 126 pseudogene 1)
- RNF2 (ring finger protein 2)
- SAA3P (serum amyloid A3, pseudogene)
- SGK1 (serum/glucocorticoid regulated kinase 1)
- SLC16A6 (solute carrier family 16 member 6)
- SLC6A14 (solute carrier family 6 member 14)
- SLC9A2 (solute carrier family 9 member A2)
- SP1 (Sp1 transcription factor)
- STC2 (stanniocalcin 2)
- STEAP4 (STEAP4 metalloreductase)
- STIM1 (stromal interaction molecule 1)
- STRN (striatin)
- SYCP2 (synaptonemal complex protein 2)
- TFAP4 (transcription factor AP-4)
- TMC5 (transmembrane channel like 5)
- TMPRSS3 (transmembrane serine protease 3)
- TNFRSF11A (TNF receptor superfamily member 11a)
- TNRC6B (trinucleotide repeat containing adaptor 6B)
- TSKU (tsukushi, small leucine rich proteoglycan)
- VGF (VGF nerve growth factor inducible)
- VLDLR (very low density lipoprotein receptor)
- XK (X-linked Kx blood group antigen, Kell and VPS13A binding protein)
- ZBTB22 (zinc finger and BTB domain containing 22)
- ZFP69B (ZFP69 zinc finger protein B)
- ZNF239 (zinc finger protein 239)
- ZNF573 (zinc finger protein 573)
- ZNF652 (zinc finger protein 652)
